Organism: Mus musculus
Source: Enrichr library Gene Perturbations from GEO
Set type: genes differentially expressed after knockdown, knockout, mutation or overexpression of the named gene
Resource: http://www.ncbi.nlm.nih.gov/geo/

Up-regulated or higher (359):
1110038B12Rik, 1200015M12Rik, 2410006H16Rik, 2700079J08Rik, 5330406M23Rik, 5830469G19Rik, 5930436O19Rik, 9530029O12Rik, 9630023C09Rik, A130040M12Rik, Abracl, Actb, Actg1, Adar, Adgre5, Ago2, Ahsp, Anp32b, Ap1s3, Ap3s1, Apobec3, Arhgap45, Arpc3, Arpc5, Atp5mc3,
Atp5mk, Atp6ap2, Atp6v0c, Atp6v1f, B230214O09Rik, B2m, Bach2, Baz1a, Bcl2l11, Btg1, Btg2, Bud23, Bud31, C030046G05, C230085N15Rik, Ca2, Cacybp, Calm2, Cbfb, Cblb, Ccnl1, Ccr6, Ccr7, Cd274, Cd53,
Cd69, Cd74, Cd79a, Cdk11b, Cep43, Cerk, Chaserr, Chchd2, Clk1, Cltc, Cmpk2, Cnot6l, Cnot8, Cntd1, Crem, Ctse, Cxcl10, Cxcr4, Cyfip2, Cytip, D130062J21Rik, D17H6S56E-5, Daxx, Dazap2, Ddx17,
Ddx39b, Ddx3x, Dek, Dhx15, Dmxl1, Dnaja1, Dnajc7, Dtx3l, Dusp1, Dusp5, E430024C06RIK, Eef1e1, Egr1, Egr2, Egr3, Ehd4, Eif1, Eif2s3x, Eif3f, Ephx1, Erdr1x, Ets1, Ezr, Fabp5, Fam3c,
Fau, Fcf1, Fcmr, Fen1, Fosl2, Fth1, Ftl1, Ftl2-ps, Fyn, Gas5, Gem, Gfi1, Gigyf1, Gm10268, Gm11847, Gm12191, Gm13363, Gm13430, Gm19579, Gm20559, Gm2223, Gm3150, GM3601, Gm4076, Gm7334,
Gm8369, Gmfg, Gramd2b, Gripap1, Gstt2, Gtf2a2, Gvin1, H2-K1, H2-T23, H2ac23, H2az1, H3f3a, H3f3b, Hba-a2, Hbb-b1, Helz2, Hilpda, Hnrnpa1, Hnrnpa3, Hnrnph2, Hspa1a, Hspa1b, Hspa5, Hspa8, Hspd1,
Hspe1, Hsph1, Ifi203, Ifi205, Ifi209, Ifi211, Ifi213, Ifi27l2a, Ifi35, Ifi47, Ifih1, Ifit1, Ifit1bl1, Ifit2, Ifit3, Ifitm3, Ifrd1, Igh-VJ558, Ighm, Igkv6-23, Igkv8-30, Iglc2, Iglc3, Iglv1, Igtp,
Il2rg, Irf1, Irf7, Irf9, Irgm1, Isg15, Isg20, Jchain, Junb, Kras, Lamtor1, Lamtor3, Laptm5, Lgals8, Lgals9, Limd2, LOC100503721, LOC433053, Lpxn, Lsm4, Ly6a, Ly6c1, Ly86, Mafk, Mcl1,
Mndal, Morf4l1-ps1, Mrpl30, Mrpl39, Ms4a4c, Psap, Mx1, Myb, Ndufa13, Ndufa2, Nme1, Nr4a2, Nr4a3, Sf1, Nsmaf, Nt5c3, Oasl1, Oaz1, Odc1, Osbpl8, Pabpn1, Parp14, Parp9, Pcbp1, Pcbp2,
Pdcd5, Pdcl3, Pde2a, Pfn1, Phf11d, Pik3ap1, Pik3ip1, Plac8, Plgrkt, Plk2, Pml, Pou2af1, Ppia, Ppp1cc, Prkcd, Psma3, Psma4, Ptger4, Ptk2b, Ptma, Rab5a, Ranbp2, Rap1b, Rbm45, Rel,
Rere, Rgs1, Rgs2, Rigi, Rnaset2b, Rnf114, Zfp36, Rnf145, Rnf213, Rnf44, Rpl14-ps1, Rpl17-ps10, Rpl17-ps9, Rpl19, Rpl22, Rpl27, Rpl35a, Rpl36al, Rpl37a, Rpl37rt, Rpl39, Rpl5, Rpl7, Rplp1, Rps11,
Rps18-ps6, Rps20, Rps23, Rps24, Rps27, Rps27rt, Rps28, Rps3a1, Rps6-ps2, Rps7, Rsad2, Rsrp1, Rtp4, Saa3, Samd9l, Sars1, Sat1, Selenok, Sla, Septin7, Serpina3g, Set, Setdb2, Sft2d1, Spp1,
Shisa5, Slc38a1, Slc44a2, Slfn2, Slfn8, Smg7, Snhg26, Snhg8, Snn, Snrpg, Snx2, Snx5, Sorl1, Spib, Srsf4, Ssr3, Stat1, Stk17b, Sub1, Sun2, Tagap1, Tamalin, Tapbp, Tceal9, Tcf12,
Tgif1, Tgtp1, Tma7, Tmem131, Tmsb10, Tmsb4x, Tor1aip1, Tor3a, Tpd52, Tpst1, Tpst2, Trim25, Trim30a, Trim56, Trp53inp1, Trrap, Tspan14, Tuba1a, Tuba1b, Tuba4a, U2af2, Ubc, Usp18, Vbp1, Vmp1,
Vps37b, Wdr26, Xaf1, Xist, Zbp1, Zbtb11, Zbtb18, Zhx2, Zup1

Down-regulated or lower (241):
Aamp, Add3, AI467606, Api5, Apoe, Arhgdia, Arhgdib, Asns, Atp5f1a, Bank1, BC094435, Bcl2a1a, Blk, Blnk, Btla, Casp4, Ccnd2, Cd19, Cd44, Cd55, Cd79b, Cd81, Cd83, Cd9, Cfl1,
Cited2, Clic4, Coro1a, Cox4i1, Cox7a2, Cpsf1, Csk, Ctsh, Ctss, Ctsz, Cul1, Cxcr5, Cyba, Cybb, Cyc1, Dars1, Ddx3y, Cr2, Dennd4b, Dennd5a, Dtx1, Eef1a1, Eef1b2, Eef1g, Eef2,
Eif3d, Eif3i, Eif3k, Eif4a1, Eif4a2, Eif5a, Emp3, Eno1b, Ero1a, Fam107b, Fbl, Fcgr2b, Fcrla, Filip1l, Fli1, Flna, G3bp1, Gapdh, Gdi2, Gm10269, Gm10709, Gm12508, Gm16374, GM20253, Gm2a,
Gm3579, Gm5805, Gm6402, Gm8096, Gm8225, Gnl3, Gpi1, Gpr18, Gpx1, Grap, H2-Aa, H2-Ab1, H2-DMa, H2-DMb1, H2-DMb2, H2-Eb1, H2-Q7, H2ax, Hexb, Hmgcs1, Hmgn2-ps1, Hnrnpa0, Hnrnpc, Hsp90ab1, Icam1,
Idi1, Ifi30, Imp3, Igkv12-46, Il21r, Iqgap1, Kdm2b, Ldha, Lilrb4a, LOC100048552, LOC100503055, LOC630855, Lsp1, Ly9, Lyz2, M6pr, Man1a, Marcksl1, Mob1a, Mreg, Mrto4, Ms4a1, Mybbp1a, Myo1g, Naca,
Napsa, Ncf1, Ncf2, Ndufs8, Nfkb1, Nfkbia, Nfkbid, Nhp2, Nme2, Nop10, Nop56, Npm1, Nrros, Oaz1-ps, Osbp, Pabpc1, Pcna, Pde3b, Pgam1, Pgls, Phgdh, Pim1, Plcg2, Plcl2, Plek,
Polr2m, Ppdpf, Ppib, Ppp1ca, Ppp4c, Prdx1, Prdx3, Prkcsh, Prpf8, Psmb5, Ptpn22, Ptpn6, Ptprc, Lars1, Pus7, Rabggtb, Rack1, Rbm7, Rcc1, Rilpl2, Rnf167, Rpa1, Rpl10, Rpl10a, Rpl13a,
Rpl15, Rpl18, Rpl23, Rpl24, Rpl26, Rpl27a, Rpl28, Rpl31-ps12, Rpl36, Rpl36a, Rpl4, Rpl41, Rpl6, Rpl8, Rpl9, Rplp0, Rps10, Rps12, Rps13, Rps14, Rps15, Rps16-ps2, Rps17, Rps2, Rps27a,
Rps3, Rps4x, Rps5, Rps6-ps4, Rps8, Rps9, Rpsa, Rras2, S100a10, Sar1b, Scd1, Sh3bgrl3, Sh3bp5, Slc25a3, Smap2, Snrpa, Snrpb, Snx17, Snx9, Sqle, Srgn, Srsf5, Sumo2, Swap70, Tcp1,
Tmem87a, Tnfaip3, Tnfrsf13c, Tomm5, Lcp1, Tpt1, Txn1, Txnip, Tyrobp, Uba52, Uqcrc2, Vasp, Vim, Yars1, Ybx3, Zfp36l1

Set: Nr2c2 KO mouse GSE3065 sample 2722
Study: GSE3065
